Perturbed factor: RIOK2 (DataSet_04_076)
Species: Homo sapiens
Database: KnockTF
Method: differential expression after knockdown or knockout of a transcription factor or cofactor; direction is not given

Most changed genes, in the source's order (500):
PDE4D, GNG2, SERPINB5, ANKAR, RAB15, SCNN1A, SLC25A27, HKDC1, DSCR9, TMPRSS15, STK32A, MASP1, CABLES1, P4HTM, DNAH7, PSTPIP1, GPX3, IKZF2, IL17RD, OLFML2B, COBL, NRP1, TMEM63C, SCUBE2, MYO3A,
KCNH3, SDC2, RIMKLA, NPB, BRSK2, SLC22A1, SATB1, ITGA6, LOXL1, ABCC11, MCOLN2, EXTL1, RAD9B, CD79A, ABCA9, SP5, C1orf53, TBC1D16, PHF21B, FZD3, DNAH6, HK3, NPR1, LOC100129138, SCML1,
SLC6A4, C1orf21, CCNP, XKR9, TMEM106A, MMRN2, MZB1, FCGBP, APC2, AMPD1, FCGR1A, RAB40A, LRRC3B, SLC9A9, LOC100268168, PSORS1C1, DTX3, TYMP, MOGAT3, KLKB1, OR2T33, MLC1, PTPRK, LRRN3, SULT1C2,
TNNC1, KRT27, LOC100128164, HSD17B3, MYO1A, GNAT2, BOLL, CD4, HLF, TNF, CEACAM21, PLXNA2, PIGY, NID2, STOX1, TFPI2, PDE9A, SLAIN1, HPN, SLC4A4, ATP8B1, IL12RB1, ABLIM1, CYTH4, BMP7,
PPP4R4, TSHZ3, MYO1G, NKD1, LRRN2, ISX, GLDN, ZNF488, MEP1B, TM4SF1, DOCK10, DZIP1L, TCF24, H2AC4, CIMAP1D, KLK7, FAM174B, GABRR2, SLC9A7, HES2, CNTNAP3, MRO, MMRN1, RXFP1, TRIM72,
EXD1, LCN12, MAGED4B, LOC338963, FMN1, ABCC6P2, LRP2, MCC, KCP, TNS3, ZNF214, SLC7A7, BDH1, SNX7, CMKLR1, HGD, MTTP, FAM171B, MAL2, HSPA12A, ZNF492, CDC42EP2, TMEM132A, CA14, SLC25A48,
HAVCR1, C9orf43, OTOF, ZNF578, MOV10L1, KRT13, CGN, HHAT, RIN3, ENTREP2, SLC6A12, FBP2, GIMAP6, AGAP2, CALHM2, FGD2, ZNF837, LMOD3, RBMXL2, UTF1, RAB37, TCL1B, PCDHGA8, PCSK1N, ERC2,
PLS3, GRIN3B, IL34, OR2AK2, C16orf46, MAGEB3, HLA-A, CYP2D6, MAP4K1, SNORA71D, NECAB2, GALNT13, FBLIM1, ALPL, ABCG4, FST, CTLA4, TRPV3, FAM90A1, ENPP1, CD3E, CD302, ARSD, CHCT1, TMEM139,
OSBPL1A, SLC39A2, COX7B2, TNFRSF4, TM6SF2, FAM3B, SLC4A5, GPR75, GPT, EPS8, S100A2, GTF2IRD2, MYLK, PRB3, KCNMA1, NPM2, SPATA6, IFITM4P, PIK3C2B, ABCC2, RASGRF1, KCNN2, MMP2, KCNA7, PCDHB5,
BCL11A, MTUS2, RSAD2, CFHR4, HAVCR2, NACAD, DDX4, TIAM1, CHRNB2, TMEM169, NPY1R, GIMAP8, CD8B, FRG2C, MSC, TDRD6, LINC03040, CAMK1D, PAX5, ZNF853, PCDHGA5, CGB1, H2AC20, FADS6, MLLT3,
PLPP4, MYBPHL, ANKRD44, HMCN1, ZNF302, ZNF682, MGAM, HLA-DPA1, SYT1, CBLC, MPZL2, GEM, ARHGEF35, ABCA17P, ADCY9, GGN, PRKD1, CATSPERG, NECTIN1, PIK3R5, SH3D19, INCA1, GRAMD1B, RSPH6A, NPR3,
ADAMTS17, TRIM60, SSX7, ODAD3, TRIM40, PCDHGB5, UBASH3A, VPREB3, EPS8L3, CELF6, HRCT1, SIRPB2, FGFR1, PANX3, EBF4, NEDD9, POPDC2, KIF5C, TMEM51, CAPS2, TMC4, LIPT2, SH3BP4, ZNF890P, SYS1-DBNDD2,
CDKL1, PLVAP, ZNF628, FHIP1A, CLEC18A, CCDC144BP, ATP10D, RAB34, TNNI3K, XAGE1B, PRF1, LIMCH1, ULK2, TLL2, SLC17A9, LCT, NRP2, PRKCG, EDA2R, GFPT2, VRTN, GCM1, KCNN3, ACAN, ITGA2,
SLC45A2, EVPL, SCN11A, CXXC4, MYO7B, DCDC1, NLRP5, TMPRSS9, ARHGAP30, CDHR4, PDCD1, SVIL, C2orf72, LY6G5C, TSTD1, CFHR1, LRRC24, CTSO, H3C6, CD163L1, TWIST1, CDYL2, CACNA1H, SULT2A1, ASB15,
ZFP42, LYG2, SNORA71C, GABBR2, H2AC16, THSD1, CORIN, SNORA22, TNFRSF6B, LY6G6D, TMEM100, FAM187B, CC2D2B, DBIL5P, NXN, KCNA6, SNORD22, ISL1, SIGLEC8, OAS2, LIF, SKAP1, OAZ3, SEMA3D, FAM110B,
CNTNAP2, GPR4, RIMBP3C, ITGAM, SARDH, UACA, CD70, ANKRD20A4P, KRT17, CHST15, TNFRSF9, APOB, CLIP4, PMFBP1, BAIAP2L2, ACSBG2, BEX1, GATA6, BEST4, VSIG4, IKZF3, SLC1A7, TSHR, NOD2, FRMD3,
KRT2, LCTL, GRM7, ZNF560, ZNF667, ATL1, PCDHGA1, ZNF223, LAT2, SDS, BIN2, CCDC30, TGFB1I1, MCHR1, GUCY1B2, XG, KCNMB4, DDAH1, ZNF22-AS1, KCND2, CLCN1, GBA3, TEX14, PRKCE, RAB43,
KCNG1, LAMC3, APOA4, RIPK3, HSF2BP, KATNAL2, ALOXE3, ZNF334, TTC23L, MATN1, NEFM, PCDHGB1, CFAP92, MEFV, RARRES2, WFS1, LRP4, FAM170B, SYN3, TAS2R38, APOC1P1, FARP1, VNN2, TFAP2A, SLC39A5,
TIGD3, ZNF583, ARHGEF17, WNT5B, FMN2, GPR61, TIGD4, SLC38A3, ZNF534, ATAD3C, PRRG2, FAM50B, SPANXB1, GNRH2, DLX4, DNAH10, CD247, MGAT4A, APOA1, KCNRG, PYROXD2, PGAP1, POU2F2, CLUL1, ZG16B,
CNIH3, PDCL2, PIH1D2, CCDC80, FAM138D, PEDS1-UBE2V1, RGS17, PCSK5, SGCG, AQP9, SPMAP2, PLPPR4, MUC5B, OGFRL1, LRAT, XPNPEP2, KCNJ2, KCNK15, ANO1, GUCY2D, CHIT1, DSC3, DSC1, ETS1, CCNJL
